# HOXC12

Organism: Homo sapiens
Source: CM4AI KOLF21J CRISPRi Gene Perturbation Atlas, Harmonizome

Up-regulated genes (246):
ABCA8, ABCC12, ACER3, ACVR1C, ADGB, ADGRE3, ADGRF5, AICDA, ALOX5AP, AMBN, ANKK1, ANKRD2, ANKRD33B, ANKRD40CL, APOBEC4, APOL6, ARHGAP15, ARHGAP28, ASAP3, ASB10, ATG12, ATP1A4, AWAT1, BARHL2, BCL2L15,
BEND6, BHMT2, BTG4, C10orf53, C1QBP, C5orf52, CA1, CACNB4, CACNG8, CATSPER3, CCDC116, CCDC13, CCL5, CCNO, CCR9, CD300LG, CD52, CEACAM21, CEACAM8, CHIT1, CIT, CLEC14A, CMPK2, CNGB1, COL6A5,
CREB3L4, CRYBB3, CSMD3, DDX43, DLL4, DNAAF1, DNAJC22, DRC1, DSG4, DUSP15, DUSP8, DYSF, EBF4, EPO, EPX, ERFL, ERICH6B, ERMN, EXOC3L1, F2RL3, FABP12, FAM228A, FCER2, FCRL6, FDFT1,
FER1L6, FGD1, FITM1, FMO3, FOXO3, GALNT15, GFI1, GJA9, GOLGA6L4, GOLGA8B, GREM1, GRIA2, GSG1L2, H4C2, HBA2, HCRT, HCRTR1, HLX, HSF1, IFITM5, IFNK, IL17B, IL1A, IL25, IL36R,
IL37, IL9R, ISL1, ITGB1, KCTD6, KIF19, KL, KLHL31, KRTAP5-2, LAMB4, LIMS3, LRG1, LRP6, LRRC70, LY86, MC5R, MED4, MEI4, MESP1, METTL1, MICOS10, MISP3, MLANA, MOS, MRPL53,
MS4A4A, MTMR10, MYH1, MYO1G, MYOT, NECAB2, NEU4, NGB, NHLRC1, NIPAL4, NLRP14, NPR3, NRGN, NT5C1B, NT5DC4, NTNG1, NTSR2, OASL, OAZ2, OIT3, OLAH, OPN5, OR10AG1, OR14A2, OR2A12,
OR2AJ1, OTOS, PACSIN2, PASD1, PCBD2, PDE6C, PDZD9, PEPD, PGAP4, PHF24, PIGZ, PLCB3, POLI, POU3F3, POU4F3, PRPH, PRR4, PTBP2, PTGDR, PTGER2, PTPN20, PTTG2, PUS1, RAP2C, RFPL3,
RIC1, RLBP1, RRAD, RSAD2, RSF1, S100G, SAMD5, SARS1, SCML4, SCRG1, SDF4, SDSL, SELP, SIGLEC9, SIRPB2, SIRPG, SIX6, SLC22A13, SLC23A3, SLC25A45, SLC26A9, SLC36A2, SLC38A3, SLC44A1, SLC5A7,
SLC6A13, SLC7A9, SMIM31, SNTN, SNX1, SOX1, SPATA22, SPATA31G1, SPATA31H1, SPEGNB, SPRTN, SRMS, SRPX2, ST6GAL2, ST6GALNAC2, SULT1C4, TAAR1, TAS2R42, TBPL2, TCAF2, TEX26, TH, TLE7, TM4SF1, TMEM121,
TMEM200A, TRAT1, TRPM3, TTLL2, TUBB8, UBASH3A, UBE2U, VSIG10, VSTM1, VSTM2A, VSX2, WDR19, XKR3, XPNPEP1, ZACN, ZIC5, ZNF223, ZNF268, ZNF548, ZNF556, ZNF860
